# Brimonidine_Hs 766T

Organism: Homo sapiens
Source: Harmonizome dataset Tahoe Therapeutics Tahoe 100M Perturbation Atlas
Set type: drug perturbation
Association: gene-drug perturbation associations by differential expression of gene following drug perturbation
Measurement: gene expression by RNA-seq

Brimonidine perturbation in Hs 766T cell line (Tahoe Therapeutics)

Increased expression (100):
- FLNB (filamin B)
- FOXO1 (forkhead box O1)
- GPRC5A (G protein-coupled receptor class C group 5 member A)
- BCL2L1 (BCL2 like 1)
- MSN (moesin)
- DOCK5 (dedicator of cytokinesis 5)
- NDRG1 (N-myc downstream regulated 1)
- EZR (ezrin)
- POTEF (POTE ankyrin domain family member F)
- IGF2 (insulin like growth factor 2)
- NRG1 (neuregulin 1)
- CEMIP (cell migration inducing hyaluronidase 1)
- EFHD2 (EF-hand domain family member D2)
- APLP2 (amyloid beta precursor like protein 2)
- RIN2 (Ras and Rab interactor 2)
- ESYT2 (extended synaptotagmin 2)
- FOSL1 (FOS like 1, AP-1 transcription factor subunit)
- CLU (clusterin)
- CYB5R3 (cytochrome b5 reductase 3)
- TXNIP (thioredoxin interacting protein)
- CAPRIN2 (caprin family member 2)
- TNS4 (tensin 4)
- LUZP1 (leucine zipper protein 1)
- NAMPT (nicotinamide phosphoribosyltransferase)
- ITGA2 (integrin subunit alpha 2)
- OSMR (oncostatin M receptor)
- ARHGAP29 (Rho GTPase activating protein 29)
- PLEKHA1 (pleckstrin homology domain containing A1)
- HSD17B2 (hydroxysteroid 17-beta dehydrogenase 2)
- NEK7 (NIMA related kinase 7)
- ITGA6 (integrin subunit alpha 6)
- PPFIBP1 (PPFIB scaffold protein 1)
- LNPEP (leucyl and cystinyl aminopeptidase)
- ITGA3 (integrin subunit alpha 3)
- MCL1 (MCL1 apoptosis regulator, BCL2 family member)
- KMT2E (lysine methyltransferase 2E (inactive))
- UACA (uveal autoantigen with coiled-coil domains and ankyrin repeats)
- B2M (beta-2-microglobulin)
- PLAT (plasminogen activator, tissue type)
- TGM2 (transglutaminase 2)
- FN1 (fibronectin 1)
- CMIP (c-Maf inducing protein)
- EPHA2 (EPH receptor A2)
- NCOA3 (nuclear receptor coactivator 3)
- METTL15 (methyltransferase 15, mitochondrial 12S rRNA N4-cytidine)
- ETS1 (ETS proto-oncogene 1, transcription factor)
- ANKRD33B (ankyrin repeat domain 33B)
- DDX60L (DExD/H-box 60 like)
- PCDH1 (protocadherin 1)
- MYOF (myoferlin)
- NCEH1 (neutral cholesterol ester hydrolase 1)
- SHC1 (SHC adaptor protein 1)
- CDKN2A (cyclin dependent kinase inhibitor 2A)
- LAMA5 (laminin subunit alpha 5)
- IL6ST (interleukin 6 cytokine family signal transducer)
- DDAH1 (dimethylarginine dimethylaminohydrolase 1)
- CTNND1 (catenin delta 1)
- MINDY2 (MINDY lysine 48 deubiquitinase 2)
- PDLIM1 (PDZ and LIM domain 1)
- SLC45A4 (solute carrier family 45 member 4)
- EHF (ETS homologous factor)
- CDC42BPA (CDC42 binding protein kinase alpha)
- PKM (pyruvate kinase M1/2)
- CUL4B (cullin 4B)
- PTPN12 (protein tyrosine phosphatase non-receptor type 12)
- TSC22D1 (TSC22 domain family member 1)
- YBX3 (Y-box binding protein 3)
- PPDPF (pancreatic progenitor cell differentiation and proliferation factor)
- MBNL1 (muscleblind like splicing regulator 1)
- TINAGL1 (tubulointerstitial nephritis antigen like 1)
- AKAP9 (A-kinase anchoring protein 9)
- LIMA1 (LIM domain and actin binding 1)
- CD47 (CD47 molecule)
- RB1CC1 (RB1 inducible coiled-coil 1)
- KIAA0040 (KIAA0040)
- AXL (AXL receptor tyrosine kinase)
- FNDC3B (fibronectin type III domain containing 3B)
- MYH9 (myosin heavy chain 9)
- MYADM (myeloid associated differentiation marker)
- KTN1 (kinectin 1)
- ADAM10 (ADAM metallopeptidase domain 10)
- PHLDB2 (pleckstrin homology like domain family B member 2)
- PHLDA1 (pleckstrin homology like domain family A member 1)
- DHRS3 (dehydrogenase/reductase 3)
- PTPN1 (protein tyrosine phosphatase non-receptor type 1)
- SERINC3 (serine incorporator 3)
- ITGB4 (integrin subunit beta 4)
- SEPTIN9 (septin 9)
- CDK19 (cyclin dependent kinase 19)
- ITCH (itchy E3 ubiquitin protein ligase)
- WDR26 (WD repeat domain 26)
- NR3C1 (nuclear receptor subfamily 3 group C member 1)
- DIAPH3 (diaphanous related formin 3)
- KDM2A (lysine demethylase 2A)
- NLRP1 (NLR family pyrin domain containing 1)
- P4HA1 (prolyl 4-hydroxylase subunit alpha 1)
- COL17A1 (collagen type XVII alpha 1 chain)
- NDE1 (nudE neurodevelopment protein 1)
- PTPN13 (protein tyrosine phosphatase non-receptor type 13)
- TNFRSF10D (TNF receptor superfamily member 10d)

Decreased expression (100):
CD55 MTSS1 TPT1 HSPA5 SLC35F3 TIMP3 KCNMA1 INTS6 ABI3BP RPS8 PTMA ALCAM HIVEP3 IL1RAPL1 RAI14 PDLIM5 NAV2 EXT1 RPS6 SULF2 ST3GAL6 TMSB4X SQSTM1 LMO7 HSPH1
S100A10 GBE1 RPL34 STC1 ANXA1 AHNAK RPL35A TMSB10 FUT8 GAPDH RPL12 PSD3 RPL23 KLF5 ANO1 ABTB2 RPLP1 RPS25 SLC5A3 RPS3 HSP90B1 RPL11 RPS24 RPL37 HIVEP1
RPS13 PTK2 RPL19 ZEB1 RPS19 HNRNPA2B1 HMGA2 GNB1 RPL26 RPS27A RPL37A TAF1D PDE4D SCD HSP90AA1 RPS21 LAMC2 IARS1 PRSS23 RPL13A CDH11 PALLD RPL31 ABL2 ASAP1
MBOAT2 RPL8 HERC4 ASPH RACK1 RPS29 RPL5 RPL30 GNAS RPLP0 ARF1 CSTB PRRC2C CANX RPS27 FTL RPL7A ATP1B1 RABGAP1L HNRNPU RPL32 RPS16 DNAJA1 HSPA8 HSP90AB1
